SPIB (DataSet_03_253)
Homo sapiens, KnockTF

Method: differential expression after knockdown or knockout of a transcription factor or cofactor; direction is not given

Most changed genes, in the source's order (499):
BTBD16, SPIB, CXCL10, CD27, MAPRE1, CD36, SEMA4A, MMP7, PLEK, ID3, SELL, SUSD1, FBP1, CD1C, LGALS1, PTGER4, GPER1, CCL3L3, CCL22, QPRT, TPP1, BTG2, SEMA4D, JSRP1, CCL3,
LAX1, TBC1D10C, PSAP, IFITM2, H4C3, EMILIN2, TRIB1, BIK, DHRS9, WFDC21P, MYO1G, TYROBP, CCND2, TNFRSF17, P3H2, RGL1, FRMD4A, RENBP, UCA1, EPHB1, HLA-DMA, FGR, EAF2, CCL3L1, CD79B,
LIMA1, CD79A, SBF1, PRF1, MIR155HG, EDN1, GPT2, TCL1A, FCMR, APOD, CD5, SQSTM1, STMN3, SLC15A3, KLHDC8B, RP9, JUN, KLHL24, SUSD2, SIGLEC14, MT2A, TNFRSF14, RPS7, BEND5, BATF3,
ID2, SERPINE2, CD9, BCAR3, CTSA, MXD4, RASAL1, RPS11, HLA-DMB, NFKB1, VAMP5, DMRT1, SH3PXD2A, H2AC6, ANKRD55, GNB3, HCST, GATM, NUCB1, TMEM119, DTX1, CAMP, GBP1, CUEDC1, MT1A,
GNG11, SNRPF, CD247, SMARCD3, COX17, NCALD, LPAR5, NCF2, CCDC102A, LRRC32, SLC2A3, TRAM2, APOC2, SPOCK2, TXN, CORO1A, RPS17, JADE2, BBOX1, CD40, FMO4, CD52, CD81, F5, PPM1E,
TNFAIP3, TPT1, HVCN1, VAT1, FGD3, MED30, IGFBP4, TOP2B, YPEL5, PHLDA1, RRP7A, TNF, HCK, KYNU, CKB, SOD2, LILRA4, EMG1, KISS1R, CLECL1, TNS3, MAP3K8, CCL4L2, TAGLN2, SUSD3,
GRN, RUSC1, TESK1, CRACR2B, TM7SF2, RAB29, ACADM, ARHGEF3, ST6GALNAC6, ARHGAP15, CARHSP1, TNFRSF1B, TOMM5, ITM2C, PHACTR1, TUBA1A, TXNIP, IGF2BP3, RILPL2, TESC, CD226, PDGFD, CYBA, XBP1, NPM3,
RHOC, PJA2, FCGRT, SH2B3, RPL29, RPL38, WDR81, ZFPM1, FKBP4, GMDS, EBI3, ADM, HBP1, CYB561A3, MC1R, RBM38, TBC1D7, SNRNP25, UBA7, TRPM4, CYBB, SARAF, SNX29P2, PHGDH, GRHPR,
IER5, HSD17B4, CLCN7, TLR9, WNT10A, DNAH1, PIEZO2, AIM2, TMEM59, LAMP1, PARM1, IL13RA1, UAP1L1, RPS13, CNTNAP1, KIAA1671, ABCA6, IDH1, HSP90B1, LY86, LYSMD2, DENND6B, MNDA, TRIM8, PGGHG,
NIP7, DDIT4, ICAM3, ACP5, CXCL9, TMEM184B, SLC1A5, ANKRD10, RASAL3, FCRL4, CABLES1, CPVL, FCRL2, FABP5, IQGAP2, NFKBIZ, CD63, EFHD2, ADA, MAN2B2, TRPV2, SF3A3, EHBP1L1, AK1, SERPINB1,
NINJ2, TBCD, MTMR14, VASH2, CKAP4, PNPO, RPS5, SNX29, PLCL2, SCNM1, SPNS1, GNS, RAB5B, CLPTM1L, SP140, KNTC1, STAT2, MMD, IFI16, PTPN7, ADAP2, GLS, DENND5B, RNF144B, ITGAL,
GSTP1, LOC729082, SMIM11, CREB3L2, LILRB4, SLC6A16, PCCA, ZBTB32, DNAJB2, H2BC5, MIDN, VTRNA1-1, LY96, CDCA7L, GOT2, SRGN, LORICRIN, ITPR2, SNORA12, LRP10, SNORD68, NUDT1, CD7, ITM2B, TGFBR3,
GRAMD4, H2AC20, BLK, ZDHHC8, RIMS3, SNORA62, MYL5, GINS3, BCAS4, PAK1IP1, GDF11, PIK3IP1, RPF2, BRI3BP, RHOU, RPS25, NUP37, RASGRP2, IL1A, MAP4K1, SLC25A28, PSMG1, ZSCAN16, ARL2BP, RHOBTB2,
TPRG1L, GSTO1, ATP6AP1, ATP1A1, KLF2, MRPS17, LRP5, SNORA26, CCDC86, FJX1, UBE2T, TRIP6, SELENOO, SHROOM4, NBL1, TRAF3IP3, SAT2, SLC16A9, RCOR3, PES1, LMTK3, RANBP1, HELZ2, HTATIP2, IKBKE,
PDCD1, DESI1, ABHD14A, CPTP, ZFYVE21, TUG1, BANF1, COPB1, KLHL6, ANXA2P2, DAZAP2, RCSD1, DNLZ, CAPN12, BRIX1, LTA, RHBDF1, SNORA67, GADD45A, RPS12, SIGLEC17P, SUB1, OCEL1, EPRS1, RAD51AP1,
EHD1, LMNB2, FAM89B, GTF2IP1, CTNNBL1, TOP2A, TECPR1, SUMF2, SLC44A2, RRP15, NEB, CYTH2, ALPP, TMEM106C, ST6GAL1, MARS1, KHSRP, H2AZ1, RNF167, WDR72, RPS3, MYL12A, CD68, SNX10, SIT1,
CAMKV, BATF, MBD6, PLAC8, STAT3, SASH3, GRINA, ARHGEF2, MMP11, MAP3K11, NOP16, MCM4, OLFML2A, ZMAT3, SSR4, ANKIB1, PEA15, CSNK2A2, CD19, HINT1, FRMD8, DPH3, CYSLTR1, IL17RB, MRTO4,
ITGB7, NT5C2, HNRNPAB, TIMP1, CEACAM1, SERPINB8, TTC38, LMNA, POLA2, PAWR, SMARCB1, PLEKHO1, HSPA8, MANBA, RPS29, ACAP1, AP1S1, RRP12, TICAM2, TCF3, NME1, ZNRD2, EBNA1BP2, GFI1, TIPE1,
CRELD2, PLCH2, LEPROT, SNORD11, SYT17, BMP5, TRPM6, PSMB2, LHPP, MFGE8, PPIH, ELL3, HCP5, PCYOX1, H4C8, MVD, NDUFB6, CEP350, DOK3, SNORD56, MX1, H2BC21, PTPRCAP, PDCD4, VPS37D,
RPS21, RPS14, APOBEC3G, GADD45B, GRPEL1, RABGAP1, DUSP3, MIR125B2, TMEM14B, CARD8, CYFIP2, SPIC, IMPA2, ENOPH1, SNHG9, OAZ1, RPL15, MAN1B1, SNORA63, MBP, PARP15, ATOX1, POLE4, H1-2
